Organism: Mus musculus
Source: BioGRID ORCS
Library: mTKO (mouseTKO) (CRISPRn, knockout, Cas9)
Format: Pool, negative selection
Genes scored: 19466
Analysis: BAGEL
Hit criterion: Score.1 (Bayes Factor) > 5.0
Study: Lawson KA (2020), PMID 32968282

Hits (1743):
Cse1l, Nol9, Banf1, Tubg1, Dtymk, Rpl4, Smu1, Polr2l, Rrm1, Rack1, Pcna, Chek1, Nol11, Wdr73, Cct3, Polr3h, Ftsj3, Rps3, Atp6v0c, Top3a, Aldoa, Uba1, Gtpbp4, Nup160, Rpl8,
Rpsa, Birc5, Xab2, Supt16, Utp4, Pfn1, Ppan, Sf3a2, Ddx10, Mars1, Dhdds, Dbr1, Snrpg, Rabggtb, Qars1, Vcp, Haus5, Cct8, Hmgcs1, Nup205, Txnl4a, Tcp1, Hars1, Ncbp1, Rac1,
Nedd8, Ddx54, Gpn3, Tubb5, Etf1, Eef1a1, Psma6, Psma2, Isg20l2, Rbx1, Rngtt, Eif3i, Copa, Psmb1, Srsf1, Psmb4, Prpf8, Pold3, Eif6, Pcid2, Emg1, U2af1, Bub1b, Lrr1, Topbp1,
Magoh, Bub3, Exosc7, Polr2h, Scap, Ogdh, Oip5, Rps11, Rpl10, Tamm41, Ercc2, Med14, Tsen54, Ncbp2, Utp15, Cdk1, Yars1, Rangap1, Rpl11, Prelid1, Brf1, Rpl23, Hspa5, Pelp1, Spc24,
Xpo1, Wdr33, Cct4, Ciao2b, Ggps1, Atp6v1b2, Cdk7, Top2a, Exosc2, Prc1, Krr1, Phf5a, Rfc5, Ubtf, Ddx55, Ndrg3, Pes1, Eif2s3x, Ube2i, Kpnb1, Napa, Ndc80, Sacm1l, Bud31, Wdr75,
Hspa9, Urb1, Dkc1, Cct2, Ran, Pole2, Pwp2, Heatr1, Exosc4, Rpain, Yars2, Thg1l, Snapc5, Exosc5, Smc4, Xrn2, Pyroxd1, Rpa1, Sf1, Ruvbl2, Rps5, Rfc3, Pafah1b1, Imp3, Psmg4,
Nol10, Abce1, Wdr5, Eif5, Dolk, Naa15, Kars1, Rpl14, Nudt21, Paics, Cenpm, Atad3a, Atp2a2, Gtf2h2, Eif3g, Actr10, Cct5, Nle1, Aqr, Psmd1, Sec61a1, Polr2i, Ssu72, Ints11, Cct7,
Spc25, Mms22l, Eif4a1, Atp6v1a, Rpl7a, Ppp1cb, Nip7, Actl6a, Ubl5, Bccip, Zfp407, Ints4, Cdc45, Polr3b, Gpn1, Tma16, Alg2, Rpl10a, Cpsf2, Rad9a, Alg11, Psmb2, Cebpz, Eif2b2, Oxsm,
Eef2, Rpl13, Nup85, Polr3c, Polr3a, Psmb7, Dync1h1, Kif4, Dctn5, Txn1, Preb, Mtrex, Arcn1, Alg1, Erh, Ddx49, Ufd1, Naa25, Sfi1, Gmppb, Fasn, Wdr18, Dhx33, Fbl, Numa1,
Lsm2, Mphosph10, Rab35, Slc3a2, Psmd6, Rsl24d1, Cdk9, Mrpl12, Sf3b5, Ss18l2, Rpl19, Rpp21, Sde2, Rae1, Cfap298, Psma4, Clp1, Copb2, Iscu, Fcf1, Polr1d, Lsm7, Nat10, Mad2l1, Tango6,
Gins2, Gnl3, Cenpn, Atp6v1g1, Copz1, Snrpe, Mcm6, Nol6, Tbca, U2af2, Psmb6, Rfc2, Rps19, Gps1, Gnb1l, Ddx20, Ears2, Atp6v1e1, Exosc8, Bms1, Psmc5, Haus7, Eif2b3, Nop58, Smc2,
Ccnk, Polr2c, Hyou1, Cdc73, Hnrnpu, Rrp7a, Dars1, Med20, Gemin4, Ddx18, Rps20, Prelid3b, Chordc1, Mybbp1a, Vps25, Psmd3, Mre11a, Aasdhppt, Naa20, Cenpp, Rps21, Txnl4b, Rps16, Ddx24, Nup43,
Prim2, Copb1, Dut, Prpf19, Prpf38b, Slc38a2, Racgap1, Rpp38, Urod, Polr1c, Gtf2h3, Psmc1, Sart3, Prmt1, Psma7, Psmc6, Tti2, Tsr1, Rpl18a, Kat8, Mettl16, Ttk, Adsl, Bysl, Ppp4c,
Fen1, Toe1, Dtl, Snrnp200, Eftud2, Sf3a3, Nubp1, Anapc1, Rbck1, Dctn6, Rnf31, Pmpcb, Mak16, Haus1, Nup214, Anapc11, Rpl35a, Thoc2, Ppil4, Abt1, Arl2, Eif3f, Haus6, Myh9, Rcl1,
Dcaf13, Bcs1l, Ahctf1, Pnkp, Rps14, Dnm2, Aars1, Cpsf1, Mcm7, Mepce, Slc7a6, Gins3, Anapc4, Rnasek, Psma1, Plk1, Arfrp1, Igbp1, Ube2n, Cdc37, Trappc1, Ppwd1, Exosc9, Hspd1, Ncapd2,
Rps2, Uxt, Terf2, Naca, Utp3, Dcaf1, Mtor, Ngdn, Ndufab1, Ect2, Prmt5, Sdad1, Rrs1, Psma3, Hnrnpk, Lage3, Wdr74, Tsr2, Gtf2a2, Sod1, Cpsf3, Polr1a, Gtf2b, Mms19, Eif2s1,
Prpf38a, Skic8, Nxf1, Atp1a1, Taf13, Tbcb, Chmp4b, Nop14, Nploc4, Timm44, Psmd13, Nae1, Wdr3, Dlst, Polr1g, Gtf2h1, Pgd, Ctr9, Tsg101, Hinfp, Gtf3c5, Wdr43, Cinp, Hscb, Tfrc,
Snrnp25, Utp6, Triap1, Ppil2, Dclre1b, Ankle2, Rbbp6, Ruvbl1, Efl1, Trappc5, Wdr12, Copg1, Ints2, Cenpw, Ndor1, Gmps, Farsa, Ppp1r8, Mcm4, Eif5a, Snrpb, Sys1, Tomm40, Timm17a, Rpl12,
Smc3, Prim1, Srp9, Ttc27, Mars2, Ddx56, Dis3, Hnrnpl, Myc, Zfp830, Kri1, Phb2, Tinf2, Rnf20, Psmc3, Med11, Ddx3x, Dpagt1, Pop7, Cnot3, Cflar, Psmd11, Phb1, Letm1, Armc7,
Tut1, Pole, Hus1, Prpf4, Thoc3, Eif4a3, Gnl2, Dad1, Cenatac, Cdc16, Rpia, Psma5, Zbtb8os, Cdipt, Eif2b1, Dimt1, Iars1, Dhx15, Kif11, Cops4, Tbl3, Tex10, Polr2f, Atp5f1a, Aurka,
Tubgcp4, Wdr7, Nuf2, Pggt1b, Rpl27, Rps29, Utp18, Espl1, Mis18a, Dars2, Eif3c, Yrdc, Rpl23a, Ppp1r12a, Cdc5l, Rps9, Rtf2, Rps13, Pola2, Rpn1, Wdr82, Psmd12, Nifk, Polr2j, Ttf1,
Gcn1, Mvd, Ciao1, Slc7a5, Ddx21, Psmd4, Eif3m, Aamp, Sf3a1, Rpl27a, Snrpd2, Rad17, Sec13, Ddx47, Hjurp, Rrp36, Atp6v0b, Tonsl, Osgep, Capzb, Yju2, Pnpt1, Uso1, Ercc3, Dhps,
Snrnp70, Vhl, Arf6, LTO1, Sae1, Fars2, Las1l, Map3k7, Sars1, Ssrp1, Utp23, Kif23, Lonp1, Hcfc1, Uba2, Cdc123, Ythdc1, Dmxl1, Srbd1, Polr1e, Rpl31, Ykt6, Cenpa, Pfdn2, Rpl13a,
Alg14, Rad1, Fnta, Crnkl1, Rpf2, Uba3, Rpp30, Pak1ip1, Isy1, Seh1l, Stx5a, Psmd8, Plrg1, Paf1, Thap12, Srp14, Psmb3, Wee1, Timm50, Trnt1, Cenpi, Tbce, Cstf1, Pgk1, Mdm2,
Grwd1, Haus4, Med22, Supt5, Rpl7, Nop2, Ddx59, Lsm10, Polr2g, Ipo11, Cars1, Samm50, Rbbp5, Atp5f1b, Eif3d, Bud23, Srp68, Rfc4, Snapc3, Polr2e, Clns1a, Imp4, Cops3, Mcm5, Sap30bp,
Exosc3, Psmd14, Scfd1, Cenpo, Coasy, Ccnb1, Eif4e, Mettl14, Uqcrfs1, Ddx51, Nelfb, Supv3l1, Wdr36, Rnmt, Mocs3, Ecd, Farsb, Snip1, Tars1, Noc3l, Acaca, Rpl38, Dnajc17, Elp1, Ap2s1,
Brix1, Rbm39, Trappc11, Psmd7, Cenpl, Fau, Mcm2, Dnaja3, Cops5, Dohh, Nus1, Bard1, Trmt5, Eif2b5, Npat, Snrpd1, Timeless, Ctdp1, Mphosph6, Rcc1, Csnk2b, Gins4, Fdxr, Cops6, Chaf1b,
Ebna1bp2, Sf3b3, Snw1, Ints6, Polr1b, Nmd3, Snupn, Rpl37a, Thoc5, Cpsf6, Romo1, Ctcf, Snrnp40, Impdh2, Dnttip2, Dhx9, Pold1, Slc7a1, Ddb1, Spcs3, Pmf1, Umps, Uhrf1, Sbds, Rabggta,
Eif3b, Lars1, Gpkow, Nop53, Rps4x, Rbmx2, Tbcd, Pop4, Polr3k, Nubp2, Mastl, Virma, Snrpd3, Anapc5, Atp5f1d, Supt6, Osbp, Ints14, Pkm, Wars2, Psmg3, Prpf6, Lsm4, C1d, Aurkb,
Rft1, Taf1a, Rsl1d1, Rrm2, Ncapg, Hars2, Gpn2, Guk1, Sf3b4, Pold2, Nup107, Vps29, Luc7l3, Nars1, Rpl28, Traf6, Tln1, Smc1a, Exosc10, Trappc4, Lsm3, Trmt61a, Nrf1, Mvk, Ipo13,
Mrps11, Pdcd11, Ppa1, Pomp, Timm22, Cdc26, Nup93, Eif1ad, Pdcd7, Shq1, Rrp1, Sf3b6, D8Ertd738e, Snapc4, Rptor, Puf60, Tufm, Ints9, Eapp, Wdr77, Vps13d, Rrn3, Sdhd, Med17, Ppat,
Tomm70a, Atp6v0d1, Rad51, Pelo, Pno1, Rbm22, Chmp6, Dynlrb1, Dnaaf10, Zpr1, Gapdh, Taf5, Nsl1, Fdx2, Knl1, Rpap2, Zcchc9, Ccnb2, Rpe, Rpl24, Vrk1, Gspt1, Tardbp, Taf10, Ccnh,
Yae1d1, Dnlz, Mecr, Polr1h, Ska3, Eif2ak4, Kctd10, Ccdc86, Sympk, Trmt112, Eif2s2, Slu7, Polr2d, Lsm11, Rtf1, Lsg1, Ticrr, Rtcb, Gemin6, Utp20, Cept1, Pmpca, Ddx41, Cad, Iars2,
Mrpl20, Polr3d, Nedd1, Dhx16, Rrp12, Sdhb, Elp6, Ctps1, Smg5, Rad21, Mdn1, Strip1, Mrps30, Lamtor2, Cenpe, Mrto4, Mcm3, Nsf, Slc35b1, Trappc8, Taf1c, Gatb, Itgav, Zfp207, Elp5,
Gins1, Mrpl57, Lipt1, Cdk12, Naf1, Cog3, Tmem258, Cdin1, Dld, Kin, Taf6, Polr3e, Orc5, Dsn1, Tubgcp2, Nhp2, Rpl17, Gart, Telo2, Naa50, Upf2, Mrpl38, Atp6v0e, Med6, Nkap,
Ints1, Sp140l2, Wdr55, Atr, Ttc1, Rpa2, Ikbkg, Ppie, Gnl3l, Hdac3, Cdc27, Rbm19, Cyc1, Noc2l, Polr1f, Vars1, Gars1, Prpf31, Dnajc13, Cog1, Dmap1, Polr2b, Psmc4, Lsm5, Trmt6,
Ncapg2, Vps35, Slc25a3, Mthfd1, Mat2a, Ak6, Psmc2, Upf1, Ltv1, Snapc1, Rpf1, Mrpl4, Mrps2, Ppp2ca, Hira, Pam16, Rbm25, Rps15a, Eprs1, Tbp, Elac2, Slc25a19, Wdr46, Fbxo5, Tsen2,
Orc6, Cdc23, Srrm1, Elp4, Skp1, Anapc2, Nfyc, Nfs1, Pars2, Nom1, Mettl3, Eif2b4, Incenp, Vars2, Actr6, Rpp40, Ttc4, Snf8, Tsen34, Haus2, Ddx1, Haus3, Ubxn2a, Fxn, Rpn2,
Fntb, Med31, Cactin, Mis18bp1, Bora, Zbtb35, Rpl7l1, Lyrm4, Gtf3c3, Mis12, Pmvk, Glrx5, Hmgcr, Ap2m1, Nup62, Rps8, Snap23, Snrpa1, Znhit2, Rps7, Rbbp4, Sbno1, Cenpu, Usp39, Cops2,
Vps18, Rpl37, Znhit6, Nars2, Stag1, Hypk, Brf2, Rplp1, Med18, Eef1e1, Spout1, Sf3b1, Mrps12, Mtg2, Nob1, Rpa3, Atp5f1e, Rpl30, Zfp622, Idi1, Ptpn11, Dnm1l, Exoc3, Esf1, Msto1,
Nop9, Mrps24, Ahcy, Mcrs1, Get3, Taf11, Fam50a, Srp72, Dhx8, Rnf40, Mrpl51, Trappc3, Psmg1, Spring1, Mrpl43, Zc3h8, Ctnnbl1, Mrpl10, Thap11, Rpl18, Top1, Tgs1, Sem1, Pabpn1, Mrpl39,
Psmg2, Taf3, Mrpl44, Nup155, Mrps14, Mrpl47, Atp6v1f, Dhx35, Rps12, Arhgef7, Vma22, Lipt2, Rpp25l, Hemk2, Nudc, Supt4a, Cdc6, Wbp11, Fsaf1, Pop5, 43715, Lin52, Snrpa, Srpra, Ska1,
Tsen15, Mrpl45, Pdrg1, Spdl1, Vmp1, Abcb7, Snrpf, Bop1, Ciao3, Ska2, Atic, Mrpl36, Qrsl1, Adar, Atp6v1h, Rab7, Heatr3, Mrpl49, Ddx5, Rrp9, Csnk1a1, Cltc, Rpl6, Cnot10, Utp11,
Nvl, Thoc1, Dhodh, Mrps16, Cpsf4, Isca2, Ints13, Pgs1, Dhx37, Uqcrq, Trmt10c, Oxa1l, Mrpl23, Cul2, Pop1, Gosr2, Sptlc2, Ddx27, Banp, Kdsr, Tefm, Aars2, Atrip, Taf2, Mcat,
Gtf2e2, Tada2a, Mrpl46, Ipo7, Mob4, Mrpl41, Mrpl52, Elp2, Nutf2, Ercc6l, Dph5, Rps26, Grpel1, Ncaph, Dcps, Med8, Mcm10, Ess2, Pfdn6, Rps17, Yeats4, Srrt, Aco2, Gtf3c4, Psmd2,
Tmx2, Fh1, Orc4, Uri1, Surf6, Rpl32, Ppp1r11, Rpl35, Rpap1, Mbtps1, Mrps21, Cfap20, Azin1, Cox4i1, Tomm22, Atp6v1c1, Vps4b, Ints7, Mrpl13, Uqcr10, Ctu2, Cog7, Taf12, Ccna2, Riok1,
Tab2, Ncaph2, Lias, Polrmt, Sf3b2, Timm29, Metap2, Parn, Pwp1, Urm1, Ccdc12, Slc39a10, Phax, Mrps25, E4f1, Rars1, Gtf3a, Cstf3, Mrps18c, Ppp1r7, Nup88, Kansl3, Gtf2f2, Lin54, Traf2,
Cstf2, Wdr25, Vps11, Med4, Ckap5, Noc4l, Cox6c, Mrpl17, Rrp15, Mrps34, Rps25, Gar1, Cript, Cwc15, Rps28, Terf1, Med21, Pnn, Rtel1, Pgam1, Rps19bp1, Dna2, Med12, Zbtb11, Gls,
Rpl22l1, G6pdx, Ints3, Cog5, Mrps22, Lamtor1, Ddx19a, Get1, Uqcrc1, Arih1, Sec22b, Yeats2, Mcmbp, Cdc20, Nxt1, Cenph, Bcas2, Uba5, Gbf1, Actr2, Bub1, Eaf1, Dync1i2, Afg2a, Slc1a5,
Pik3r4, Dnajc2, Ddost, Gak, Polr3f, Elob, Mrps18b, Mrpl40, Rragc, Dctn4, H2az1, Uqcrc2, Donson, Ufl1, Htatsf1, Cog6, Thoc7, Rnpc3, Ugt1a1, Cds2, Cnot1, Wars1, Mims1, Nop16, Atp6ap1,
Traip, Pprc1, Mrps7, Tti1, Sharpin, Duxf3, Idh3a, Rpl34, Bdp1, Ldha, Mrpl15, Mrpl11, Nup54, Tmem41b, Ddx11, Orc1, Sprtn, Rint1, Mrpl35, Nucleolin, Zzz3, Ndufb9, Rtraf, Tnfaip3, Isca1,
Btf3, Rplp0, Cdca8, Eif3e, Mrpl34, Srsf3, Pcf11, Rpusd4, Nup153, Nelfe, Huwe1, Gtf3c1, Esco2, Lsm8, Mrpl48, Sdha, Rpl26, Grb2, Nop10, Ddx52, Ppp1r10, Smarca5, Timm23, Srsf2, Slc25a26,
BC005624, Vps39, Rnf113a1, Gfm1, Eral1, Asap1, Prkrip1, Aatf, Mrps5, Tfb2m, Dph2, Lars2, Wdr1, Fam32a, Sdhc, Ankrd49, Arpc4, Mrpl27, Gml, Flcn, Srcap, Yy1, Rraga, Lin9, Sod2,
Kti12, Sp140l1, Tprkb, Suds3, Hnrnpc, Tfdp1, Nsa2, Atp5po, Armc5, Syf2, Dph6, Pabpc1, Zmat2, Vps33a, Eif4g2, Uqcrb, Mrps27, Mrps26, Usp36, Mrps6, Iba57, Kat5, Dhfr, Efr3a, Ell,
Kansl2, Ythdf2, Atp5pb, Ccdc137, Vac14, Nol12, Gle1, Fermt2, Recql4, Pi4kb, Rfc1, Dnajc8, Pus7, Gtf2h4, Atp5pf, Mcm3ap, Polg2, Dgcr8, Tars2, Leo1, Cnot11, Pfdn5, Wdr83, Zwint, Nudcd3,
Ppil1, Dux, Ube2m, Smndc1, Tfb1m, Mrpl3, Hspa14, Nop56, Ints8, Atp5f1c, Cdc42, Tipin, Mrpl55, Dr1, Zmat5, Fam98b, Tubgcp3, Znhit1, Cmtr1, Atp6v1d, Pigs, Kansl1, Setd1a, Mrps18a, Mfn2,
Tnpo1, Chp1, Nsun4, Snapc2, Vps16, Ccdc174, Dhx38, Acly, Rps15, Dscc1, Chchd4, Ranbp1, Wdr70, Rpp14, Actr8, Wac, Xrn1, Cul1, Atp1b3, Med27, Acd, Nfyb, Tpi1, Fip1l1, Pola1,
Fignl1, Spcs2, Pgm3, Dctn2, Mrpl37, Eloc, Gemin7, Tfip11, Mrpl42, Anapc15, Brap, Wrap53, Strap, Clasrp, Fadd, Ptcd3, Odr4, Anln, Kdelr2, Urb2, Mrpl16, Snrnp35, Ssbp1, Usp5, Taf1d,
Ptar1, Cdc7, Trir, Sfpq, Tsfm, Smc6, Pi4ka, Rps27a, Rcc1l, Mrgprf, Anapc13, Ogt, Rbfox2, Ndufb10, Actb, Med7, Rpap3, Npm1, Ptpa, Eef1g, Gatc, Pisd, Cox11, Dnaja1, Atm,
Hsd17b10, Glrx3, Gpaa1, Nsfl1c, Eny2, Ice1, Hsd17b12, Gtf3c2, Eif5b, Metap1, Dusp12, Ipo9, Rbm17, Kmt5a, Phf23, Mrpl18, Znhit3, Hgs, Mrpl24, Cwc25, Taf1b, Tnpo3, Mnat1, Vma12, Med26,
Alyref, Rad50, Ddx39b, Pdhb, Mmachc, Itgb1, Sugt1, Rpl3, Aurkaip1, Naprt, Utp25, Tbk1, Atpaf2, Rps27, Srsf10, Clptm1, Cox5a, Fam131c, Trpm7, Ranbp3, Akirin2, Cdk11b, Snrnp27, Golt1b, H2bc18,
Vps72, Rbmxl1, Mcl1, Atf4, Uqcc1, Rpl5, Actr3, Prpf18, Crls1, Max, Chtf8, Srp19, Nup188, Exosc1, Sec16a, Zcchc8, Srsf7, Stil, Gadd45gip1, Cenpk, Snu13, Gclc, Gfer, Kif18b, Cherp,
Exoc1, Sec63, Orc3, Mtbp, Hspa8, Mrpl21, Dctn3, Mrps15, Taf4, Cops8, Gtf2e1, Mlst8, Mzt1, Sp140, Nolc1, Atpsckmt, Cdan1, Sptlc1, Rbm33, Chd4, Cmpk1, Sepsecs, Tpr, Kif20b, Slc39a7,
Tiprl, Prpf3, Gtf2f1, Twnk, Nelfa, Cox20, Chmp7, Mrpl19, Ik, Bloc1s3, Ufc1, Wnk1, Cdc40, Sin3a, Mipep, Slc33a1, Eif4b, Polg, Llph, Tpcn2, Elavl1, Ints5, Palb2, Gemin2, Ubc,
Gm5849, Commd2, Pdcd5, Elp3, Casp8ap2, Adat2, Ccnq, Rabif, Zfp574, Ptcd1, Gmnn, Kdm8, Dph1, Mrpl32, Ubr4, Rnps1, Tada3, Ranbp2, Stx18, Marcksl1, Bod1l, Recql5, Rnaseh2c, Med10, Mrps35,
Ncapd3, Rps18, Mpdu1, Mroh2a, Mogs, Ufsp2, Mrpl30, Dnaaf5, Tcof1, Exoc7, Rheb, Rpl36a, Nufip1, Ep400, Exoc2, Vps41, Pkmyt1, Wtap, Xylt2, Unc45a, Acap2, Adat3, Fcho2, Pik3c3, Pnisr,
Parg, Taf8, Mrpl22, Cars2, Cul3, Skp2, Ppp6c, Ndufs3, Glmn, Hsp90b1, Mroh1, Ppp1r15b, Mrgprd, Cycs, Nelfcd, Rbm48, Lamtor3, Sfswap, Kpna2, Gpi1, Caml, Txndc17, Arpc2, Timm13, Stxbp3,
Eif3a, Gtf2a1, Fbxo43, Bloc1s4, Pfas, Yju2b, Sbp, Necap2, Eif1, Sdhaf2, Anapc10, Uqcc2, Mrps10, Zbtb17, Srek1, Trpv2, Rbm14, Pcyt2, Tbc1d10b, Wdr97, Cog8, Nadk2, Rps3a1, Gabpa, Ufm1,
Tuft1, Ilk, Ddx17, Sars2, Cog4, Brd8, Crcp, Nol7, Gemin8, Ccdc28b, Atp5me, Slc52a2, Brca2, Mtrr, Slc7a6os, Nsmce3, Mtx1, Usp37, Exoc8, Tecr, Dap3, Rps10, Gpr61, Cap1, Ino80,
Immt, 2510009E07Rik, Bloc1s2, Paxip1, Atp5mf, Drap1, Ddx6, Ewsr1, Haus8, Sp110, Wwtr1, Tomm7, Szrd1, Ddx46, Mrpl53, Ola1, Nbn, Atxn10

Screen: Cell-essential genes in EMT6
Cells: EMT6 (Mammary Gland Tumor Cell Line)
Setup: Timecourse, 11 Days
Phenotype: cell proliferation
